6hr cycloheximide (part 1 of 2)
Rattus norvegicus, Enrichr library TG GATES 2020

Set type: genes differentially expressed in rat or human cells and tissues after a compound
Resource: https://toxico.nibiohn.go.jp/english/

Genes (5825):
Plod2, Decr1, Nr4a1, Hsdl2, Swt1, Mbtps2, Cgn, Zfp367, Dennd2a, Wdfy3, Arih1, Art4, Vsig10, Vangl1, Cd320, Zfp521, Rcan1, Plet1, Tmem11, LOC102554372, Zcchc10, Rnpep, Rarres1, Rab40b, Crnkl1,
Hnrnpa1, Ddah1, Arl2bp, Cpt1a, Rabgap1l, Phkb, Akr7a3, Faf2, Acly, Sf3b3, Pira2, Tnfaip2, Lmna, LOC102554579, Bmpr2, Sf3a1, Pkib, Ivd, Ackr4, Ift172, Hipk2, Pdcd4, Cideb, Zyg11b, Ttc28,
S100a13, Slc31a1, Kdm6a, Gsto1, Arhgap28, Tnfrsf12a, Safb, Rbl2, Tbl2, Sema6b, Gpr15lg, Ywhah, Eif2d, Adamts10, Mafk, Hgsnat, Slc60a2a, Exosc2, Stard10, Zfp878, Prkcel1, Klhl42, Mrps15, Col3a1, Lrp1,
Tmprss2, Mpg, Ywhag, Tnfaip1, Nopchap1, Adam15, Pnn, Ube3c, Srek1ip1, Gas2l1, Lrrc20, Kctd20, Cmss1, Ifih1, Rad50, Eci1, Bnip1, Jarid2, Gatad2a, Aldh1l1, Slc34a2, Dusp5, Rev1, Zbtb17, Mmgt1,
Cldnd1, Tlr4, Nrarp, Sike1, Tpp2, Myo5b, Lrch4, Tbl1x, Nap1l5, Tmem33, Cdk12, Slc39a8, Hacl1, Nfe2, Frrs1, Coro1a, Ankmy2, Csrnp1, Cd200, Aco1, Pwwp3a, Slc2a8, Mgat4b, Zfp770, Man2b1,
Ormdl3, Tox4, Cela1, Kdr, Bcl2l12, Xylb, Trappc10, ZFP740, Cnpy4, Trmt1, Fga, Scpep1, Zfp455l1, Cst7, Cd63, Tmem218, Pfdn4, Gulp1, Fig4, Cgnl1, Zfp787, Eef2k, Dot1l, Ctdspl, Zfp422,
Pa2g4, Rpia, LOC100912002, Tspan7, Pnrc2, Dcun1d4, Plpp2, Ocel1, Zbtb18, Rwdd3, Pank1, Fbxl14, Eif2b3, Mindy3, Cyp2u1, Vps37a, Rft1, Vasn, Amotl1, Stt3b, Anp32a, Pi4k2b, Aktip, Borcs7, Selenos,
Spata7, Usp30, Haus4, Nt5dc1, Mapk3, Mapk1, Zc3h6, Sik2, Tifab, Il1rap, Pxylp1, Ensa, Flot2, Dnajc13, Siah1, Xpot, Strip1, Map3k14, Pdpn, Agrn, Reg3g, Utp4, Fpgs, Ebna1bp2, Itgb5, Egfl7,
Akirin2, Cyp2t1, Adgrl1, Cd44, Msrb1, Ildr2, Trak1, Fam151b, Snx18, Map4k4, Cep19, Tmem120a, Hmcn2, Polr2d, Kank1, Pip5k1c, Pde8a, Kdm5b, Tspyl4, Tmem47, Myl12b, Elavl1, Akr1c3, Stx5, Gas6,
Ripk3, Ppard, Tlnrd1, Cd5l, Fam110c, Vgll4, Stx11, Shank3, Gsg1, Fcnb, Adcy6, Nr1i2, Colec11, Chmp2a, Soat1, Pnpo, Abhd10, Mios, LOC102554695, Prcp, Ogg1, Erp29, Ntmt1, Suds3, Pik3r2,
Stfa2l2, Col4a3, Nat8f4, Cblc, Lrp11, Jun, Ext2, Pitpnm2, Slc45a4, Qpctl, Rassf7, Tra2b, Icam1, Ppfibp2, Hsd17b11, Fbxl22, Trim27, Atp2c1, Nrip3, Ndst1, Usf3, Svbp, Vma12, Tlk1, Gpm6b,
Arsk, Tmem63b, C1h19orf48, Stx4, Otud7b, Tmed4, Eif3d, Sys1, Elf1, Slc39a11, Wwc3, Wdr46, Dennd2d, Cacnb2, Pinx1, Tsc2, Inpp1, Nipal2, Trip4, Cln6, Aatf, Tgif1, Pcsk7, Snrpf, Ctbp2,
Topbp1, Pop7, Slc27a1, Zfp444, Wdr91, Lzts3, Gcgr, Pbrm1, Ints2, Inpp5e, N4bp2, Selenbp1, Abtb3, Arhgef10, Akirin1, Sord, Xdh, Cyp4f6, Nrg1, Aldh5a1, Pfkfb3, Nop2, Pax8, Ppm1d, Zc3h12a, Slc25a29,
SMS-PS, Atp13a2, Lhx2, Zfp395, Camsap2, Tlr2, Cfap298, Cntrl, Aimp2, Tmod3, Arhgef26, Nrf1, Mtrex, Slc30a1, Hdgfl3, Zftraf1, Agps, Pde4d, Fam168a, Ca14, Mindy2, Ift52, Odr4, Ptprf, Fmo1,
Tyk2, Atl3, Umps, Zc4h2, Nr3c1, Mapre2, Cldn3, Ugp2, Sparc, Tbccd1, Aagab, Baiap2l1, Cript, Islr, Hddc3, Dhx8, Nkiras1, Zfpm1, Bmp4, Plekhb1, Mettl5, Atpsckmt, Vim, Rgs3, Chchd5,
Wdr43, Ddx39b, Polb, Nceh1, Det1, Maml1, Kbtbd4, Selenon, Pigx, Ranbp6, Sema4g, Ttc39b, Slc45a3, FVIS1, Mcl1, Zfp236, Srsf6, Ppp1r26, Nmral1, Onecut1, Zmym5, Tgfb2, Cxcl9, Fam53b, Nop9,
Dennd2c, Irs2, Lurap1l, Rdh10, Mterf2, Ltbp1, St6galnac4, Pprc1, Sardh, Sppl2a, Fosl1, Eif1b, Alg10, Igsf6, Inhbc, Serpina5, Ccl4, Cebpg, N4bp2l1, Foxk2, Kiaa1191, Ubr3, Dclre1a, Cyld, Art3,
Nop14, Ifrd2, Tstd3, Mzt2, Itgax, Sav1, Tardbp, Tgm1, Idh1, Mkks, Nr1h2, ZFP133-PS, Arhgef19, Pdf, Cd1d1, Man2a1, Midn, Nmd3, Chn2, Arhgef1, Tent5c, G3bp2, Ssh2, Ftcd, Socs7,
Tm6sf1, Tbc1d13, Idh2, Mpeg1, Tmem214, Med9, Tslig2, Bag1, Cnbp, Commd10, Prcd, Cyyr1, Socs5, Bysl, Ttc3, Ldb2, Fbxw17, Add3, Suclg2, Dock6, Nans, Ccdc127, Eps15l1, Oxsm, Togaram1,
Mat2a, Crybg3, Utp14a, Pikfyve, Clec4a2, Rcl1, Lhfpl1, Esam, LOC102553868, Tmcc1, Fam13a, Cwf19l2, Tnfaip8, Gjb2, Gga2, Tmem252, Arl6ip1, Reep5, Tnfrsf1b, Tfec, Ppia, Ctc1, Sirt2, Wfdc3, Ftsj3,
Nupr1, Morc2, Nup155, Nudt14, Nudt2, Psph, Mthfr, Snrnp48, Bop1, Tsn, Ctsd, Emg1, Zfp869, Nek3, Pcbp3, Mgat2, Prpsap2, Retreg3, Erh, Ehd3, Ddx3x, Rab5c, Orm1, Rhoh, Kank2,
Slc22a4, Arf3, Srrm2, Cxadr, Coa5, Sugp2, Fbxo9, Raf1, A3galt2, Plekha8, Pfkl, Casp4, Kalrn, Polr3a, Map3k3, Rbm47, Corin, Prpf38b, Chmp3, Rnf167, Rnf141, Nsfl1c, Bloc1s2, Rcbtb1, Akr1b1,
Rbpms2, TPRGL, Mex3b, Gpn2, Zcchc8, Ndrg2, Snx25, Nubpl, Rhobtb3, Sel1l3, Mkrn1, Rusf1, Fbxo22, Tifa, FAM149B, Dst, Lysmd1, Gadd45g, Grpel2, Zbtb2, Tp53bp2, Kif11, Gskip, Slc12a2, Adarb1,
Tnip2, Chmp7, Tfip11, Cxcl2, Abraxas1, Heatr6, Sh3bgr, Mon1b, Pnkd, Recql5, Prdx3, Cpne3, Slc5a6, Rc3h1, Unc93b1, Fabp12, Smarca5, Fxyd5, Vars2, Cpox, Mx2, Mtfr1l, Armc6, LOC102552625, Zfp704,
Atxn7l3b, Bmyc, Banp, Hypk, Papolg, Lgmn, Nelfe, Smpd3, Smim8, Abt1, Paip2, Ubqln1, Cyp26b1, Pwp2, Slc35a1, Anapc7, Lig4, Tradd, Slc41a2, Armcx3, Lcn2, Serf1, Slc18a1, St3gal6, Mrnip,
Epn2, Gpld1, Exoc3l2, Ptprk, Ncor1, Prkaca, Timp1, Epc1, Dkc1, Imp3, Tfap4, Cdk2ap1, Atp23, Brat1, Nfib, Ro60, Jund, L3hypdh, Slc35a3, Paxbp1, Acot2, Fosl2, Foxa2, B2m, Ppp2r3a,
E2f1, Arhgef37, Mest, Mcf2l, Alg14, Coxfa4l3, Lyar, Klf13, Adra1b, Ephb3, Rgs4, Prap1, Mrps33, Epb41l1, Ddi2, Cdca5l1, Elf3, Eif5a, Aamdc, Tmem97, Sec14l2, Gstm7, Sccpdh, Ipo8, Prpsap1,
Stx2, ZFP750, Cxcl13, Urb1, Klf7, Vegfb, Becn1, Ppp2r5e, Cyp4b1, Zbtb8a, Rock1, Nup54, Rdx, Niban2, Eml4, Bmpr1a, Eif5b, Trafd1, Ankrd1, Mcat, Tut1, Setd2, Dck, C9orf72, Stx6,
Lman2, Rnf168, Kdelr3, Ormdl2, Angptl2, Cibar1, Sin3b, Dync1i2, Dusp14, Zbtb4, Mtpn, Otub2, Smarcad1, Rnf144a, Arpc5, Hnf4a, Psmb10, Daam1, Fndc3b, Dym, Ddx1, Impa2, Ndufaf1, Snx7, Sar1b,
Cdc50b, Sdf4, Tsc22d4, Mfsd11, Tubg1, Tbcc, Tkfc, Lpar6, Msi2, Mims1, Taf1d, Tmem222, Palm2akap2, Pus1, Gpr155, Tmem263, Slc25a12, Ybx3, Tsr1, Mbd3l1, Rhoc, Rnf14, Ppp2r3b, Amy1, RT1-M3-1,
Slc11a2, Pdcl, Xcl1, Ugt2b34l1, Herc6, Cdc23, Pbdc1, Hamp, Gpat4, Veph1, Adat3, Hibadh, Pdcd11, Cish, Morc4, Clec4a3, Slc44a4, Fam222a, Akap13, Thada, B4galnt1, Epha4, Cr1l, Mboat1, Cyp1a2,
Shprh, Parp12, Tsnax, Adgrl4, Aspn, Snx11, Lgals2, Itgb6, Tmem123, Col6a2, Atrx, Cmtm3, Col13a1, Heatr4, Zfp672, Lsm11, Per2, Rab35, Oxld1, Letm1, Ajuba, Ssh1, Slc39a3, Evl, Mcrs1,
Col18a1, Selenow, Ets1, Macf1, Cwc25, Atg16l2, Nfkbia, Bfar, Itsn2, Klkb1, Slc17a1, Coil, Gadd45a, Chic2, Cstf1, Adipor2, Abi3bp, Pla2g5, Ankrd46, Scap, Anapc5, Tc2n, St3gal1, Dcaf11, Tbc1d2,
Ercc3, Rassf3, Zfp386, Epha3, Ect2, Onecut2, Ptbp1, Mcm3ap, Jagn1, Mier3, Cygb, Zranb2, Srsf10, Nrbp2, Ppip5k1, Nat2, Sil1, Gphra, Pmp22, Fxyd6, Ebag9, Aimp1, Degs1, Nucleolin, Ptp4a3,
Ptpn18, Elapor1, Kcnk5, LOC100910286, Ppm1a, Mcm10, Mfhas1, Hyi, Fbxw2, Idua, Dedd2, Cnpy2, Mideas, Gstp1, Ssna1, LOC102557498, Adgre1, Nadk2, Arhgap6, Manba, Med27, Gns, Hk2, Timmdc1, Myorg,
Kansl2, Pabpn1, LOC102555377, Srgap2, Exoc2, Gstm4, Dnaja1, Mycbp, Pxn, Vhl, Cnnm2, Cald1, Map2k6, Col8a1, Map2k2, Arhgef2, Rab4b, Tatdn3, Fem1b, Pacsin2, Ap4s1, Nudt13, Fn3krp, Mrps17, Nup210,
Haus6, Tmem9, Hivep1, Tubb4b, Ostm1, SCPRO2, Eeig2, Gfpt2, Tpbg, Terf2ip, Poll, Leprotl1, Urgcp, LOC102551251, Scnm1, Icmt, Utp6, Mvp, Eif4g2, LOC100911627, Pcyox1, Elmod3, Dnajc10, Slc22a3, Slc44a2,
Mtmr4, Chchd10, Smc2, Cox16, Zdhhc17, Sh2d4a, Gpr68, Tcaim, Gadd45b, Jak2, Ints6l, Fyco1, Fbxl5, Arhgef40, Dnajc9, Zbtb5, Rcbtb2, LOC100365089, Col4a2, Gcnt1, Qars1, Lamc2, Tmem185b, Rbbp6, Cnpl,
Lats1, Tmem126a, Gucd1, Myd88, Map3k12, Irs1, Mppe1, Tob1, Dicer1, Cdkn2c, Sqstm1, Mef2d, Gucy1a1, Stt3a, Zzz3, Lrpap1, Eif2s1, Tnfaip8l2, Ctnna3, Ogfr, Trpc1, Arb2a, Zfp512, Erlec1, Rdh7,
Pcf11, Alg2, Gpr19, Armcx2, Cops7a, Hace1, Dtd2, Clba1, Pald1, Fxyd1, Dpp4, Itpa, Clip2, A1cf, Aplnr, Nif3l1, Myh7b, Serpinh1, Rbbp8, Slc37a4, Trappc4, Tslp, Sqor, Usp21, IQSCHFP,
Pak1ip1, Fam76b, Fuca2, Gmfb, Hdac4, Rab33b, Sema5a, Acadm, Ddhd2, Ash2l, Hdgf, Crat, Dusp10, Ppan, Hnrnph1, Trappc2, P4hb, Slc12a6, Arhgap11a, Mypn, Tmbim6, Hif1a, Arhgap35, Ube2h, Dtnb,
Dnajb1, Ugt2b15, Nip7, Slc2a1, GM44505, Efna1, Serbp1, Tmed10, Cdc20, L2hgdh, Prepl, Tmem158, Ppat, Pkp4, Psat1, Nars1, Aacs, Wdr13, Mrps7, Tepsin, Igtp, Ptpro, Zcchc3, Ctbp1, Adam11,
Znhit2, Tgfbrap1, Pgam5, Btbd1, Arl13b, Stim1, Tceal8, Casz1, Pld1, Ralgapb, Hip1r, Glod4, C2cd2l, Mocs1, Casp9, Sgpl1, Gprasp3, Bhmt2, Acss2, Lsm3, Rab20, Acsf2, Hes1, Dnaaf9, Stn1,
Fhip1b, Enox2, Ruvbl1, Lsm8, Trappc13, Foxa1, Ceacam1, Emc10, Mcoln2, Atg13, Adora2a, Prkrip1, Prkcz, Tubb3, Tmbim7, Morc3, Actr2, Ecsit, Gnai3, Cdc40, Nsdhl, Rasgrp3, Fam13b, Uchl3, Bcl7b,
Apba3, Frzb, Lztfl1, Ufl1, Gtpbp3, Frk, Oplah, Mapk14, Rap1b, Bud23, Prkdc, Fblim1, Senp3, Wls, RGD1559600, Csf2rb, Sfxn1, Zfp266, Fzr1, Hdhd2, Enpp3, Nfya, Ripk2, Mkrn2, Gjb1,
Ranbp10, Sgce, Adh1c, Ehmt2, Dcaf7, Atrnl1, Usp38, Atp6v1a, Laptm4b, Ppp1r15a, Hyal3, Lrsam1, Ercc6, Mmp24, Tgfbr1, Repin1, Echdc2, Ccl24, LOC102546766, Slc35a4, Mknk2, CBM2, Tesk2, Stk17b, Il6,
Ints1, Cystm1, Trub2, Prdm1, Extl3, Mettl14, Eps8l2, Ago2, Tubgcp2, Card10, Katnbl1, Aen, Ncoa5, Fam20b, Pus7l, Tmem67, Ss18, Lman1, Dcn, Rexo2, Leo1, IFI211, Cry2, Fat4, Tcf7,
Mtg2, Srpk2, Mcee, Lin7c, Prmt2ip, Farp1, Kdm2a, Zbtb38, Gipc3, Insig1, Reep3, Arhgef7, Ddx60, Rbm28, Plin2, Sgsm2, Pcp4, MOBQ2, Trip6, Aasdhppt, Hmgcs2, Ap3m1, Dynlt3, Serpinb6a, Il18bp,
Tead1, Kitlg, Chdh, Mipep, Ifitm3, Cryl1, Ecpas, Shpk, Pwwp3b, Serpinb2, Zc3h13, Hyou1, Plaa, Arhgap12, Asah2, Tle1, Sh3pxd2b, Nectin2, Cxhxorf38, Zfp260, Zfp280c, Arhgef3, Dpt, Rerg, Trim14,
Mturn, GM10125, Rnf138, Phtf2, Hk1, Pard6b, Pxmp4, Canx, Slc4a7, Llph, Apon, Zfp717, Fabp4, Rnf20, Exph5, Nf2, Mmachc, Zfp267, Slc25a24, Map7d1, S1pr3, Mrpl34, Krcc1, Tagln, Cops2,
Anapc16, Gyg1, Twsg1, Eif3c, Vps13c, Rab3d, Ago1, Frat2, Sptlc2, Gna11, Garin5a, Slc3a1, Rrp12, Nap1l1, Rpp38, Slc2a5, Tvp23a, Ptpn21, Stard3, Lamc1, Edem2, Pfkp, Rbm15b, Tmem141, Nfat5,
Usp15, Smim3, Pdxdc1, Atg101, Klhl12, Arl15, Tbc1d15, Zswim6, Krt6c, Prrc2a, Idi1, Itga5, Ift38, Basp1, Aldh6a1, Sbno2, Abcc6, Coasy, Tbx3, Dab2ip, Tbc1d10b, Rpp25l, Calm1, Trim8, Cyp51,
Ggta1, Gbe1, Aldh1l2, Usp24, Aarsd1, Ibtk, Ahcyl1, Oard1, Bbs5, Etnk1, Ppt2, Nrep, Tars2, Zfp780b, Ube2c, Mbnl3, Cab39, Blvra, Tmem230, DYNLT1A, Prpf3, Plcb3, C8h11orf71, Rhbdf2, Cd99l2,
Fktn, Arhgap9, F2r, Pde4b, Mical2, Dolk, Ulk1, Scyl2, Fads1, Rnf26, C1qtnf2, Cbll1, Slmap, Ppig, L3mbtl2, Map3k20, Lsm10, Adgrg1, Zhx1, Anxa4, Riox2, Tgfa, Zfp180, Mex3c, Aqp9,
Sestd1, Mettl13, Plcxd2, Trim32, Cdipt, Praf2, Csrnp2, Fat1, Rapgef2, Ttpal, Lemd3, Usp37, Csf3r, Rab11fip3, Cdc42ep3, Ppp2r5a, Znrf1, Cipc, Cd38, Cemip2, Ip6k2, Mtor, Pigl, Shmt1, Nqo2,
Ube2b, Akap5, Tril, Medag, Gdap2, Acot12, E2f6, Sebox, Alas1, Ano1, Rita1, Cul3, Gtf2i, Chac1, Pts, Ipmk, Slco1b2, Pdcd2, Tbrg4, Adcy9, TMEM181A, Gch1, Gpr107, Rnase4, Metap1,
Cklf, Rtp3, Polr2c, LOC102557354, Tm9sf3, LOC102549900, Ugt2a1, Gramd2b, Tfcp2, CGCT, Cstf2, Smim24, Ubfd1, Sprr1a, Lhpp, Zscan20, Mrpl18, Wrn, Dlg3, Tnfrsf26, Phospho2, Fnta, Pfas, Ankrd10, Awat1, Sh3bgrl,
Cirbp, Klf10, Glrx3, N4bp1, Usp12, MINUTE, Tmem143, Card14, Amdhd2, Urm1, Zfas1, Satb1, Abhd17a, Ttc38, Nup35, C1qtnf7, Cnot11, Hadha, Ptpmt1, Cct3, Nsrp1, Orc3, Zfp523, Cadps2, Chd9,
Cmtm6, Slc61a1, Eif3g, Rfx5, Tmem43, Ptgr1, Prkab2, Zfp335, Cdc42ep2, Ptgs2, Orc6, Hectd3, Tnpo1, Mcur1, Tgoln2, Mnat1, Prpf39, R3hdm2, Slc25a25, Ppl, Nudt3, Cyp3a9, Timeless, Iah1, Smoc1,
Tmem63a, Creld2, Zfp958l1, Osbpl11, Tmem106b, Ubac2, Ifnar1, Mrps26, Rab5b, LILRB4A, MOBQ4, Sulf2, Tob2, Pnpla3, Htra1, Rtp4, Fcsk, Dbp, Rbfox2, Aars2, Comp, Klf16, Atxn2l, Lpin3, Alpl,
Bin1, Acvr1, Chkb, Cebpz, Msl3, LOC100909803, Samd9l2, Osbpl2, Tusc2, Eppk1, Cxcl14, Pgm2l1, Fuca1, C10h17orf58, Atg16l1, Fsd1l, Ppp2r2a, Poglut1, Dnajc19, LOC102554570, Stard5, Emsy, Usp54, Syf2, Epn1,
Oser1, Psd4, Pex26, Ppp1r3d, Mars1, Timp3, Lap3, Arrdc2, Mtpap, Gpatch11, Cav2, Plin3, Shroom3, Smpdl3a, Fam32a, Cpt2, Rnf126, Eef1b2, Aff4, Cdip1, Arid5b, Iyd, Zfp592, Csrnp3, Gtf3c6,
Sh3bgrl2, Exosc1, Yipf3, Sorbs1, Fgl2, C1h19orf47, Ccne2, Senp2, Cd69, Timm13, C13h1orf115, Nat8, Pold3, Tor1a, Narf, Polr3k, Zmym2, Ide, Man1a2, Abhd14b, Stab1, Gaa, Egr1, Tef, Gas2,
Mapre1, Prkci, Abcg1, Smndc1, Dcaf8, Aoc1, Fam20c, Entrep3, Egln2, Hivep2, Pvr, C1qtnf5, Purg, Sgf29, Tmem268, RT1-Ba, Tspan9, Anxa5, Nxpe2, Dcaf6, Vps39, Fcf1, Csnk1e, Tnfrsf9, Zfp622,
Large1, Asb5, Ino80b, Pip4k2a, Dnmbp, Cybrd1, Lrrc40, Rasal2, Btg3, Vps9d1, Mmp16, Dcun1d5, Fem1c, Atp6v1c1, Dop1b, Arrdc4, Dennd1b, Kbtbd2, Slc41a1, Sox7, Ermp1, Lrp10, LOC100910792, Washc5, Slc38a2,
Hs2st1, Zfp846, Acbd3, Saal1, Cnih1, Crcp, Sp6, Scaper, Ca4, Crppa, Il6r, Wdr26, Ntng1, Gtpbp4, Plek, Uap1l1, Sf3b1, Marcks, Tyw1, Cenpl, Wdfy1, Mogat1, Timp2, Rtn4, Cpsf7,
Maob, Olfml1, Trim11, Noc3l, Rbm7, Coa8, Ppp2cb, Rars1, Zdhhc7, Acp2, Scfd1, Dhcr7, Efna5, Dram1, Mims2, Ltn1, Polr1d, Sec63, Unc119b, Nrip1, Rbm4b, LOC102552343, Mtf1, LOC102546992, Slc3a2,
Mxd4, Vamp4, Mlec, C17h5orf24, Rbsn, Sult1a1, Zc2hc1a, Sec22b, Borcs8, Slc31a2, Trmt10c, Nolc1, Rpl18a, Cyp20a1, Son, Egr4, Smarca2, Samsn1, Lpar1, Creld1, Nedd4l, Cep170, Bdp1, Ift140, Prps2,
Mblac1, Hsd17b2, S100a10, Ncoa7, Tinagl1, Herpud1, Spata2L, Dipk2a, Serpine1, Capn5, Dad1, Mtmr9, Ak4, Eif2ak4, Mcrip2, Tmem150a, Fam98a, Spart, Crym, Vps37b, Maco1, Mcoln1, Hsd17b12, Ehd4, Top1mt,
Oas1b, Rad17, Rasgrp2, Tspan33, Gls, Rida, Bms1, Rpn1, Brcc3, Anp32b, Rpp25, Mical3, Cnot6, Phf21a, Ppp3ca, Etnk2, Fxr1, Peli1, Ganab, Lrrc71, Prkcb, Rpusd1, Adamts1, Fgf9, Angptl6,
Ap1s3, Cyp2j10, Ppargc1a, Sp140, Dpp8, Ccdc25, Pemt, Slc16a1, Gorasp2, Ech1, Zfyve26, Ptpn2, Bckdha, Sh3yl1, Mkln1, Rbm10, Mpv17l2, Eola1, Pcdh18, Golt1b, Uba2, Ccno, Kctd3, Rab21, Aftph,
Lamp1, Nufip1, Prkch, Kdelr1, Zfp639, Atrn, U2af1l4, Tex10, Rrp1, Zmym1, St3gal4, Plpp1, Qdpr, Slc9a6, Ddx17, Tmem245, Wdr89, Riox1, Lpgat1, Tppp, Mxra8, Loxl1, Phtf1, Cyp2f4, Ifrd1,
Rasl11b, Mea1, Ednrb, Strn, Frmd6, Cnot9, Shank2, Pla1a, Rbm43, Edn1, Tmem126b, Dtd1, Macir, Mlf2, Ak2, Tor1aip2, Trhde, Armcx1, Ssh3, Nrdc, Prex1, Gopc, Vmp1, Pigq, Aadac,
Cox19, Slc68a1, LOC102554398, Rbm19, Vwa8, Spice1, Tafa2, Mlst8, Foxf1, Sin3a, Iqub, Tmem87b, Tgfb3, Acsl1, Net1, Rangrf, Xk, Ndufv3, Prr5l, Ccl9, Rabep1, Nfx1, Utp15, Tst, Ubash3b,
Krtcap2, S100a4, Dag1, Isoc1, Sfmbt1, Itga9, Slc39a10, Trim45, Dnmt3a, Tmem147, Tjap1, Ttbk2, Id4, Picalm, B4galt5, Rusc2, Tmem88, Bmper, Nvl, Rell1, Utp23, Zfta, Hsd17b7, Ufc1, Prpf4,
Tfb1m, E2f2, Abhd5, Eif4ebp2, Eif2s2, Bcl6, Casp8ap2, Erp44, Setx, Ndfip2, Ankh, Btaf1, Cyp7b1, Sik3, Ccl20, Glmp, Mmrn2, Dhx37, Coa4, Stxbp5, Kat5, Dera, Cyp2a1, Abat, Snapin,
Pcbp2, Exd2, Thg1l, Lyrm2, Oga, Taf1c, Krt79, Leprot, HMGB1-PS7, 2810025M15Rikl, Hsd17b10, Mphosph8, Plpp6, Sdha, Ccnt2, Npc2, Ppil1, Igfals, Fech, LOC102556004, Pax9, Crebbp, Lin54, Zfp524, Klhl2,
Slc25a20, Kcnh1, Steap3, Txnrd3, Amz2, Grb7, Brd3, Mid1ip1, Ablim1, Klk1b3, Nr1h3, Ifit3, Col5a1, Mak16, Csnk1g2, Fbxo34, Pla2g10, Plekho1, Ankrd24, Myo9b, Il1a, Nck2, Ocln, Wwp1, Serpina3m,
Ccdc86, Lysmd2, Shkbp1, Txndc5, Ccnd1, Naga, Fryl, Psip1, Plbd2, Cpq, Scara5, Nek6, Usb1, Tmem14c, Dpys, Ncoa1, Hes6, Cemip, Nol12, Gngt2, Irf6, Stk4, Rpl26l1, Ptpdc1, Proc,
Sync, Ubqln2, Sik1, Fam193b, Copz1, Zfp207, Esm1, Cd7, Cd53, Ctu2, Crip2, Wsb2, Hnf1a, Trit1, Gtf2h5, Bphl, Clec7a, Bcap31, LOC102547242, Cant1, Dennd6a, Itfg1, Cyp4f4, Slco1a1, Ikbip,
Spast, Rrs1-ps9, Wipi1, G0s2, Otud4, Sfxn5, Ddx31, Sppl2b, Snrnp25, Akap7, Cxcl12, Ccdc137, Lgals9, Utp3, Akap17a, Opn3, Slc1a1, Cct8, Rcn2, ZNF638, Camta2, Tac1, Atf1, Ctla2a, Eif4e3,
Nlrx1, LOC102550606, Psmd10, Cyp39a1, Glo1, Ldb1, Rybp, Kidins220, Lpxn, Skic2, Man2c1, Mff, Hdip1, Foxs1, Acad11, Tcf7l2, Sfr1, Rnf122, Serp1, Srd5a3, Wbp1l, Pgk1, Gatc, Eeig1, Ube2v2,
Depdc7, Tusc3, Arhgap23, Scaf4, Kdm1a, Tmem134, Mfsd2a, Wac, Pkia, Fxn, Upf3b, Slc22a30, Puf60, Nup98, Strn4, Cd83, Cacybp, Spns2, Mprip, Txnl4b, Tmem87a, Ap1s1, Hmgcs1, Exoc3l4, Dnajc12,
Lysmd3, Ciao2a, Lpar2, METTL7A1, Rab12, Wdtc1, Exosc7, Gucy2c, Usp8, Skap2, Pigr, Kpna4, RYK-PS1, Tysnd1, Atxn7l1, Insr, Ciz1, Med13l, Dcph1, Nherf1, Naglu, Sowahc, Sumf2, Btg2, Cc2d2a,
Myo1d, Agfg1, Capg, Ptgis, Creb3l3, Mlxipl, Atp1b1, Dpysl2, Slc8b1, Rhobtb1, Slc5a3, Rab3a, Rab38, Sos2, Eogt, Ilf2, Tbc1d31, Fbxo27, Rbbp9, St3gal5, Ppp6r2, Peli2, Sell, Slc30a5, Top1,
Pot1, Zfp532, Prrc2b, Kif16b, Znrf2, Vps26b, Mllt6, Pitpnm1, Glt8d1, Cstf3, Mycbp2, Qtrt1, C13h1orf21, Rrp9, Tmem209, U2surp, Nnmt, Smad5, Cox7a2l, Ncaph2, Ttc7a, Tekt1, Tmem82, Hacd1, Nt5c3a,
Pms1, Micu2, Zdhhc9, Polr3g, Zbtb35, Mbtps1, Polr2g, Olr1, Snapc3, Cdk20, Taf15, Adam6, Kras, Polr3d, Ptgs1, Sgms2, Ice1, Cldn14, Maml2, Rasl10a, Hhex, Xrn1, Abhd1, Hnrnpa2b1, Zfp35-ps1,
Fscn1, Sass6, Myo1e, Lancl1, Atp9a, Cyp27a1, Cab39l, Flt1, Golgb1, Flywch1, Myc, Plxna2, Ccl17, Il1b, Ipo4, Arf2, Tmtc1, Plekhm2, Irak2, Slu7, Fastk, Brd1, Krt18, Fam180a, Acbd6,
Tor2a, Zpr1, Chd7, Nfkbiz, Stxbp6, Ggh, Gdf15, Dpy19l3, Fnbp4, Tdg, Synrg, Snx8, Bri3, Glyctk, Prelp, Pelo, Pank4, Kmt2e, Fbxw11, Yeats4, Kiaa1958, Xpo5, Arfrp1, Sox17, Hs6st1,
Rilpl1, Ttc7b, Cyp8b1, Rdh11, Dnaaf5, Zfp287, GM13377, Tsc22d3, Tbc1d2b, Pcmtd2, Jam2, Noa1, Tp53inp2, Dgkq, Spg21, Anxa6, Afg2b, Lama4, Cxcl11, Farsb, Eva1a, Mybbp1a, Mtmr2, Parg, Sh3bp4,
Fbh1, Rai14, Dnajb5, Dut, Gnl2, Dynlt2b, Slc46a3, Smad3, Rffl, Pgrmc2, Ubn2, C19h1orf198, Pdzk1ip1, C5h1orf210, Sox11, Prr5, Xrn2, Zyx, Bet1l, Psap, Arrb2, Lyplal1, Il10, Slc35b1, Ephb4,
Plxnd1, Arhgef28, Acp5, Nup153, Rogdi, Klhl23, Pkp3, Gsta4, Klrg1, Gde1, Tom1l3, Fbxo32, GM20498, Aplp2, Tti2, Clic1, Gclm, Ppp2r1b, Specc1, Fam216a, Cbx6, Saysd1, Pomgnt1, Utp18, Abcc4,
Rem2, Tmpo, Mvd, Acsm2, Bcr, Igfbp3, Glyat, Mrc1, Fkbp9, Poldip2, Rdh14, Mob3a, Snrnp27, Bkgd, Usp20, Tars1, B3galnt1, Oasl2, Ttc33, Me1, Arhgap26, Gucy1b2, Dglucy, Macrod1, Rap1a,
C2h4orf33, Rasd1, Tiparp, Sphk1, Ing1, Smtn, Hdac11, Zfp148, RT1-N3, Hpn, Cped1, Phf3, Ttpa, Smo, Insig2, Bmp2k, Pabpc1l2a, Iqcc, Il4r, Ergic3, Isg15, Lgalsl, Slc8a1, Rnf144b, Yars2,
Setd4, Utp11, Tnfsf13, Tmem164, Acat2, Fahd1, Ngdn, Fzd4, Ptpn4, Atp6v0e2, Giot1, Mgll, LOC100913005, Slc15a3, Zwint, Apol9a, RT1-S3, Slc25a42, Ca8, Mpzl2, Luc7l2, Fabp7, P2ry12, Rp2, Ccl3,
Ninj1, Egr2, Tnip1, Pls3, Ddit3, Steep1, Lmnb2, Dpy19l4, Gnb4, Fam167b, Xylt2, Map3k4, Ppp1r2, Slc13a3, Pdk1, Akap12, Rpf2, Rgl2, Dgkd, Impdh2, Ica1, Bod1, Vmac, Trib3, Mageh1,
Ap1ar, Irak3, Faslg, Dnajc14, Zfp451, Dhx58, Ccdc174, Ccng2, Aph1a, Tgm2, Il23a, Caskin2, Cdkn1a, Mtch1, St8sia3, Ghrl, Ppp1ca, Trim59, Rnasel, Clcn3, Prdx4, Tcirg1, Gpr180, Pfkfb1, Echdc3,
Ptn, Nxf1, H4cl1, Crebl2, Ebpl, Tex2, Abcc2, Pecam1, Mtfmt, Chd1, Cxcl6, Hnrnpd, Itsn1, Arvcf, Gpr137b, Cyp2j3, Naa20, Flii, Tjp3, RGD1308143, Apmap, Ctnna2, Lrrc41, Fam234a, Rab29,
Rab3ip, Arl6, Avpr1a, ZFP114, Babam1, Gatm, Cops3, Tfcp2l1, LOC685590, Slc25a1, Mfap3, Anapc1, Tirap, Sdr42e1, Sbk1, Tfpi, Slf2, Sri, Fkbp5, Slc9a8, Pcp4l1, Sertad3, C4h2orf68, Mogs, Ggnbp2,
Slc37a1, Epcam, Amigo3, LOC100912093, Tamm41, Jmjd8, Nipsnap3b, Ccdc85c, Slc39a6, LOC134484068, Pxdn, Orai3, Abcd1, Clstn1, Zfp136, Stim2, Cx3cl1, Cyfip2, Cnnm3, Apbb3, Coq8b, Zfp276, Xiap, Slc16a12, Zbtb7a,
LOC102546432, Plscr3, Ciita, Gjd3, Sde2, Arl5a, Fyn, Pla2g12a, Zbtb42, LOC102550999, Rnaseh2b, Rae1, Reep4, Fbrsl1, ZNF35, Acadl, Rubcn, Lsg1, Ttc27, Phf19, Mast3, Baz2b, Trappc12, Mettl3, Raph1,
Oxct1, Mtdh, Dctn1, Depdc1b, Pgap2, Rdh5, Rxrg, Smim1, Cdk19, Ythdf1, Arhgap27, Tubb6, Aldh3a2, Ms4a6a, Iffo1, Tbc1d17, Fgd5, Ezh2, Aqp11, Bbs2, Loxl2, Got2, Galnt11, Mgam, LOC102551473,
Hemgn, Rabl6, Rassf1, Ctnnal1, Krr1, Acin1, Azin2, Fgf23, Txlng, Lrg1, Prss23, Plekhb2, Cnot4, Rassf5, Mgat1, Lgsn, Nr2f2, Prss32, Zfp330, Tceal1, Tmem250, Rbmxl1, Ino80, Trim2, Tiprl,
Enc1, Sorbs2, Kif26b, Ctsc, Tasor2, Elof1, Boc, Flad1, Kmo, Mzt1, Dock11, Kif13a, Tmco1, Pak2, Timm17a, Prxl2a, Stbd1, Ankrd50, Ubtf, Fam171b, LOC102555400, Efhd2, Cask, Dnajb11, Lrrfip1,
Zfp36l2, Urb2, Ergic1, Arl4a, Pmpcb, Vipr1, Ntan1, Zc3h8, Stard8, Lrig1, Tmem208, Pde4dip, Ramp2, Gprasp2, Runx1, Cog2, Slco2a1, Mx1, Dyrk1a, Lama2, Rreb1, Clk4, C12h12orf76, Myl4, Mfsd1,
Med13, Abcb11, Ier2, Fut4, Mad2l1, Selenoi, Stab2, Exosc4, Lactb2, Mdn1, Ifi44, Col12a1, Hes2, Ang, Rnf113a2, Slc46a1, Gsk3b, Slc6a12, Rprd1a, Kmt5a, Ltv1, Rab31, Zxdc, Zc3h4, Cep68,
Klhl25, LOC100361067, Iars2, E2f5, Col6a1, Ptpn23, Zfp597, Pus3, Tmem62, Hexd, Rxra, Rapgef5, Stra6l, Siral2, HAND2OS1, Fam241b, Ston2, Rpl7l1, Ehbp1l1, Kifap3, Tmed9, Bckdk, Cryz, Nat10, Hspb8,
Msh2, Rpa1, Ctcf, Tmem178a, Man1a1, Sigmar1, Wdr48, LOC100912143, Xpnpep2, Mrps2, Atosb, Rnf114, C8b, Cetn2, Gcnt2, Zfp420, Taldo1, Acss3, Mthfs, Irf7, Nmrk1, Mms19, Zdhhc16, Crot, Adm,
Arnt, Pptc7, Csnk2a2, Taf1b, Hus1, Zfyve21, Zfp280d, Pacsin3, Ctps1, Btd, Slc35a5, Clk3, Gmcl1, Dock5, Zfp354a, Slc12a7, Sec24b, Lamtor3, Arhgef10l, Rfng, Tet2, Hlcs, Ddrgk1, Def8, Heatr5a,
Trex1, Bcl2l2, Ndst2, Mapkapk3, Slc48a1, Slc66a2, Heatr3, Hsbp1, B4galt1, Slc10a2, Eif4ebp1, Tom1l2, Usp43, C18h5orf63, Alg12, Gtf2h1, Parva, Cdk4, Stat1, Ecscr, Mxd1, Pctp, Slc22a8, Gfap, Bcl2l1,
Orai2, Thumpd1, Mrfap1, Ppp1r8, Hltf, Cables1, Jmjd6, Exoc3l1, Dnajc2, Synj1, Cfd, Fcgr1a, Slurp2, Fam107b, Tmem86a, Obi1, Zfp68, Cpd, Klhl18, Glipr1, Filip1l, Tmem98, Bet1, Glyr1, Kctd13,
Cmbl, Mtmr7, Xrcc6, Wdr33, Birc2, Pnpt1, Zmym4, Cd163, Gdi1, Slc25a36, Add1, Whr1, Gars1, Glb1, LOC100912151, Sec61a1, Sdc1, Etv1, Akr1c14, Sh3tc1, Irf9, Slc25a16, Prr14, Adora2b, Pitpna,
Etaa1, Traf1, Slc25a13, Gstm3, Klf5, Commd2, Enpp1, Ano10, Plrg1, Kdm3a, Ralgps2, Tomm70, Prkx, Clec14a, LOC102554883, Vps72, Pdrg1, Rps6ka3, Gne, Cxcl10, Ccdc124, Dgkz, Hdhd3, Blcap, Gask1b,
Ripk1, Sac3d1, Iqgap1, Vamp7, Pole, Pln, Pcnx4, Ttc32, Heatr1, Terf2, Mphosph10, Fam171a1, Ankrd11, Foxa3, Trmt9b, Acads, Lbp, Ehhadh, Zbtb11, Gkap1, Plk2, Npl, Gatb, Tent2, Metrnl, Krt19,
Ccdc149, Traf3ip2, Blm, Batf2, Ctnna1, Slc71a2, Pik3r4, Lman2l, Azgp1, Taf13, Fcgr3a, Zbtb6, Mrpl28, Hectd1, Camsap1, Abcb1a, Acot4, Slc2a9, Ehmt1, Serpinb9, Helz2, Slco1a4, Vcan, Pth1r, Xrcc1,
Thap11, Nr2c2ap, Mmgt2, Sgk3, Cxcr5, Klhdc8a, Sharpin, Fam53a, Fmnl2, Unk, Pld4, Hgh1, Ccdc66, Calr, Abca1, Samm50, Ngfr, Nptx1, Mvk, Mccc2, Calcb, Arid4b, Herc2, Rab32, St6gal1
